# AKT1 KO MOUSE GSE63848 SAMPLE 506

Organism: Mus musculus
Source: KEA3, kinase perturbations GEO library
Content: genes that change after a single kinase is perturbed (GEO study)

Genes (187):
Gstk1, Pfkfb1, Slc2a12, Doc2g, Tcf15, Tfpi, Gchfr, Dbt, Agtr1a, Spryd7, Lgi1, Qsox2, Dgat2, Kcnv2, Ttll1, Psme1, Celsr1, A530016L24Rik, Spata33, Obscn, Lgals4, Ca14, Gpcpd1, Hopx, Gnb3,
Uqcc5, Nherf4, Iigp1, Tgtp1, Ybx2, Eci1, Nnt, Cish, Cabcoco1, Tcea3, Frmd5, Ift81, Mlxipl, Npc1, Dcaf12l1, H4c3, Abhd1, Acad12, E030016H06Rik, Tcaim, Rdm1, Angptl3, Mid1ip1, Rhd, Hnmt,
Ca4, Ppara, Bcat2, A930018M24Rik, Aldh6a1, Asb5, Shld1, Fcna, Ung, Lrrc4b, Amy1, Fbp2, Gpat3, Lingo3, Adipoq, Ces1d, Rbfox1, Penk, Igtp, Kyat3, Rtn2, Dhrs7c, Cth, 6720475J19Rik, 2810416G20Rik,
Rasl2-9, Dnajc28, Adhfe1, Slc38a4, Efemp1, Fitm1, Macrod1, Asb14, Lamb3, Hlf, Irs1, Ppil1, Gm19277, Asb15, Egflam, Aqp7, Gbp6, Slc25a34, E130119H09Rik, Adprhl1, Zfp612, Tcp11l2, Ppm1k, Sord, Wnk4,
Kcnq1ot1, Rpl3l, Gm16793, Cyp26b1, Irgm2, Pcp4l1, Maob, 5730409N24Rik, Il15, Bex1, Ivd, Usp2, Klf15, Mmut, Gpr22, Ano10, Pdk2, Abcc9, Dglucy, Ppargc1a, Klra3, Cmtm8, Sun3, Gcdh, Acat1,
Hsd17b10, Paqr9, Rasd2, Zfyve21, Plxnb1, Tuba8, B330016D10Rik, Hbb-b2, Selenbp1, Pah, Myot, Pxmp2, Gpt, Ctf1, Retnla, Gzmm, Phkg1, Lrtm1, Eprn, Myl7, Fgf13, Trmt5, Cep128, Efnb3, Tmem47,
Pink1, Meig1, Plin3, Klhdc1, Klhl23, Gbp10, H4c8, Oxld1, Suclg2, Sgo2a, Cpeb3, Myh7b, Rmnd1, Smco1, Mlf1, Dhrs11, Ech1, Tmod4, Fndc5, Mylk4, Yipf7, LOC102639841, Mtfp1, Magix, 2210016H18Rik,
Ahrr, Slc9a2, LOC100505088, Acot1, Pkd2l2, Bckdhb, Dbp, Tbc1d10c, Apbb1, Alas2, Atcayos, Ciart
